Organism: Homo sapiens
Source: Harmonizome dataset Tahoe Therapeutics Tahoe 100M Perturbation Atlas
Set type: drug perturbation
Association: gene-drug perturbation associations by differential expression of gene following drug perturbation
Measurement: gene expression by RNA-seq

Increased expression (100):
MYH9, HSP90AB1, CXCL8, PABPC1, PLEC, PPP1R15A, EIF1, RPL3, MSN, RPL23, PTMA, ENO1, SPTBN1, CALR, TMSB10, TMSB4X, RPS3, ATP13A3, HNRNPA2B1, KMT2C, MAP4K4, NFE2L1, CALM2, TOP2A, EEF2,
APP, TPM2, HSPD1, CENPF, KLF7, TPI1, MIER1, MT2A, MYL6, PJA2, HNRNPH1, RPL12, AHNAK, PDIA6, SRRM2, SMC4, RPL35A, DDIT4, AP2B1, RPS20, SEPTIN7, HYCC1, RPL13A, PHIP, KLF6,
RPS12, CKAP5, ADAM17, PKM, RASA3, FMNL2, IGF2BP2, YES1, LMNA, NAV2, CLIC4, GOLGA4, TAF15, BBX, CSDE1, ARHGAP29, LGALS1, RPS8, RPS19, RPS6, RACK1, SEPTIN9, UACA, LPP, EHBP1L1,
RPL26, ATP2C1, SHB, RPS2, GRB10, ITPRID2, PCBP2, RAD23B, FER, RPL37A, KIF2A, EZR, PRRC2C, RAPGEF2, ERO1A, ADM, BHLHE40, H1-4, IER2, AKAP12, RPL36, ENAH, RPLP0, HNRNPA1, DRAP1

Decreased expression (100):
FN1 NDRG1 GAPDH COL1A1 HSPA5 SERPINE1 IGFBP3 CD44 EXT1 TGFBI PLOD2 COL1A2 SPARC CDH13 VIM PSD3 FNDC3B SPOCK1 LOX TIMP3 COL5A1 TRIO CALD1 ZC3HAV1 ADAMTS6
GOLGB1 PARP14 PFKFB4 PDLIM5 ANXA2 MARCKS COL6A1 ZBTB38 ZSWIM6 SEMA5A DPYSL3 TRPS1 SLC39A14 CLINT1 COL7A1 TRAM1 STC1 LDHA GNB1 LMAN1 IER3 CADM1 MTSS1 BSG VCAN
TAPBP TPM1 FTH1 P4HB HLA-B NLRP1 DDX17 TMEM165 SUPT3H WWTR1 RAB7A JARID2 RIGI ZMAT4 SEC24A SAMD9 GFPT2 SMAD3 SERPINE2 IFIT3 ABI3BP CDH2 POTEF FBN1 GLIS3
AHR EHD2 LOXL2 CNTN5 FUS CALU KIF1B USP34 ITPR1 IARS1 MATR3 PTK2 NABP1 EGFR SP100 MAP1LC3B UBC UBE2E2 TAX1BP1 MTDH SCFD1 CPQ MAGT1 MYO9B NEDD4L

Set: Tolmetin_HS-578T
Tolmetin perturbation in HS-578T cell line (Tahoe Therapeutics)
